# MCRIP2

Organism: Homo sapiens
Source: CM4AI KOLF21J CRISPRi Gene Perturbation Atlas, Harmonizome

Up-regulated genes (195):
A3GALT2, ABCB11, ABHD1, ACER2, ACOT1, ADRA1B, ADRB1, AIP, ALDH3A1, APPL1, ARHGAP15, ASXL1, ATF7, ATP10B, BDKRB2, BEND3, BFSP2, BHLHE40, BICDL1, BIN2, BPI, BSX, BTBD17, BTC, C11orf96,
CAPN9, CBLIF, CBY2, CCDC154, CCDC169, CD1C, CD5, CEACAM20, CEP290, CFAP184, COX6B2, CRISPLD2, CS, CTXND2, CYP2A13, DCST1, DDX6, DGKH, DIRAS2, DLX3, DMP1, DNAH7, DRC1, DRD4, DUSP9,
DYNLT3, EMILIN1, ENTPD8, EPHA6, FAIM2, FAM153A, FARSA, FIMP1, FOLR1, FPR1, FUBP3, GALNT11, GAS2L2, GATA1, GCHFR, GDA, GDPD1, GET3, GLP2R, GOLGA6L7, GOLGA8K, GPR20, GRK1, HTR4, IGSF9,
IKZF5, IL16, IL2RA, IRX4, ISM2, ITGB6, JAK1, KCNN4, KIF2B, KLK3, LAPTM5, LRRC43, LRRC73, LTB, LVRN, MAP3K19, MCHR2, MCM8, MCTP1, MCTS1, MLEC, MMP10, MPIG6B, MPP4, MPPED1,
MRPL53, MS4A15, MTRF1, MUC5B, NEUROG3, NLRC4, NOTUM, NPFFR1, NTNG1, OASL, ODAPH, OGN, OR1L8, OR2A25, OR2AG1, OR52N2, OTOR, P2RY6, PADI1, PCDHB10, PGC, PGM5, PGR, PIK3R6, PKP1,
PLA1A, PLCD4, PLEK, PLGLB2, POLG2, POU3F3, PPP4R1, PRDM12, PRSS38, RASL10A, RNASE6, RTN1, RTN4RL1, SCG3, SDC3, SERPINB3, SLC22A1, SLC22A2, SLC23A3, SLC26A4, SLC38A8, SLC6A2, SLC7A13, SMIM22, SMIM35,
SP8, SPATS1, SPDYE9, SPINK9, SPMAP2L, SPNS2, SSTR3, SULT2A1, SUPT20HL1, SYNGR4, TACR2, TAF9B, TAFA3, TAS2R10, TAT, TBC1D21, TBX5, TEKT1, TLR8, TM4SF1, TMED1, TMEM203, TMEM51, TMPRSS5, TNFRSF19,
TNFSF4, TPPP3, TRIM60, TRIM66, TST, TTC7B, UFSP1, UNC13C, USP1, VAMP5, VASP, VSX1, WFDC9, XPNPEP2, XPNPEP3, ZCCHC4, ZEB2, ZNF461, ZNF718, ZNF80
